Set: BRD-K63068307_ZSTK-474_BT20_24_h_1.11_um
Species: Homo sapiens
Database: Harmonizome dataset LINCS L1000 CMAP Signatures of Differentially Expressed Genes for Small Molecules
Set type: small molecule perturbation
Association: gene-small molecule associations by differential expression of gene following small molecule perturbation
Measurement: gene expression by L1000 assay

Increased expression (132):
1060P11.3 YPEL5 HBP1 CALCOCO1 TPP1 MYLIP LAMP2 KDM3A TIMP3 PRSS8 SEPTIN10 MINDY1 CREBL2 CD55 BAZ2B ORAI3 SORL1 KLHDC2 NBR1 FMO5 INSR KDM5B TACC1 CCDC28A SWAP70
ATP8B1 RBM47 F13A1 H2AC25 ENPP2 PIK3IP1 DNAJB2 TCF4 PDCD4 HECA RPS4Y1 CRIP1 GLUL CLU MYO6 ABAT H1-0 HMOX1 TMT1A PLEKHA5 ACKR3 TGFBR3 ERBB4 ADD3 CDKN1B
DSP ANKRD10 TNFSF10 CTDSP2 AAMDC TSC22D3 MKRN1 SCNN1A DNAJC12 CDKN1C WDTC1 COL4A5 OXTR DOCK1 PGGHG MYO1D IL6R TRAPPC6A CCL21 RAB31 SERINC1 JMJD1C GPR137B ULK1 MT1F
CAMLG GRAMD1C MAP7 ABHD4 CCN2 TMEM50A SCGB1D2 CST1 BCAM CXADR GPNMB LRP10 GABARAPL1 MVP KLHL24 CBLB HGSNAT H2AC6 CCNG2 MARCHF8 RTN2 PGRMC2 IFITM1 NCOA2 PBXIP1
RGL1 ANKRD36B RASSF2 FOXO4 C1RL MT1G SAT1 MAN2A1 PLSCR4 RB1CC1 CDK19 DAB2 RALGDS WIPI1 RAPGEF2 BTG1 H1-2 SLC31A2 AQP3 SGK1 GABARAPL2 CDIPT DEPP1 ERBB3 DST
PINK1 GSTZ1 IDS SELENOP LGALS8 LMBRD1 ZDHHC11

Decreased expression (104):
- ACTG2 (actin gamma 2, smooth muscle)
- AK4 (adenylate kinase 4)
- AKAP12 (A-kinase anchoring protein 12)
- CA2 (carbonic anhydrase 2)
- CAPN2 (calpain 2)
- CAV2 (caveolin 2)
- CAVIN1 (caveolae associated protein 1)
- CCK (cholecystokinin)
- CCNB1 (cyclin B1)
- CD24 (CD24 molecule)
- CD36 (CD36 molecule (CD36 blood group))
- CDC20 (cell division cycle 20)
- CDC25A (cell division cycle 25A)
- CDC42 (cell division cycle 42)
- CDC45 (cell division cycle 45)
- CDC6 (cell division cycle 6)
- CDK4 (cyclin dependent kinase 4)
- CENPU (centromere protein U)
- CKAP4 (cytoskeleton associated protein 4)
- CNN1 (calponin 1)
- CSE1L (chromosome segregation 1 like)
- CYCS (cytochrome c, somatic)
- DBF4 (DBF4-CDC7 kinase regulatory subunit)
- DTL (denticleless E3 ubiquitin protein ligase adapter)
- EBP (EBP cholestenol delta-isomerase)
- ENC1 (ectodermal-neural cortex 1)
- ENO1 (enolase 1)
- EXOSC8 (exosome component 8)
- FABP5 (fatty acid binding protein 5)
- FABP7 (fatty acid binding protein 7)
- FADS1 (fatty acid desaturase 1)
- FEN1 (flap structure-specific endonuclease 1)
- G0S2 (G0/G1 switch 2)
- GAL (galanin and GMAP prepropeptide)
- GALNT14 (polypeptide N-acetylgalactosaminyltransferase 14)
- GINS1 (GINS complex subunit 1)
- GINS2 (GINS complex subunit 2)
- GPI (glucose-6-phosphate isomerase)
- HELLS (helicase, lymphoid specific)
- IARS1 (isoleucyl-tRNA synthetase 1)
- IGFBP4 (insulin like growth factor binding protein 4)
- IGFBP5 (insulin like growth factor binding protein 5)
- IGHD (immunoglobulin heavy constant delta)
- IL1RN (interleukin 1 receptor antagonist)
- LIPG (lipase G, endothelial type)
- LMNB1 (lamin B1)
- LPL (lipoprotein lipase)
- LRP8 (LDL receptor related protein 8)
- MAK16 (MAK16 homolog)
- MALL (mal, T cell differentiation protein like)
- MCM10 (minichromosome maintenance 10 replication initiation factor)
- MCM2 (minichromosome maintenance complex component 2)
- MCM3 (minichromosome maintenance complex component 3)
- MCM6 (minichromosome maintenance complex component 6)
- MCM7 (minichromosome maintenance complex component 7)
- MICAL2 (microtubule associated monooxygenase, calponin and LIM domain containing 2)
- MMP7 (matrix metallopeptidase 7)
- MRPL12 (mitochondrial ribosomal protein L12)
- MRTO4 (MRT4 homolog, ribosome maturation factor)
- MYBL1 (MYB proto-oncogene like 1)
- MYBL2 (MYB proto-oncogene like 2)
- MYH11 (myosin heavy chain 11)
- NOL3 (nucleolar protein 3)
- NOLC1 (nucleolar and coiled-body phosphoprotein 1)
- NRIP1 (nuclear receptor interacting protein 1)
- NUCKS1 (nuclear casein kinase and cyclin dependent kinase substrate 1)
- PAICS (phosphoribosylaminoimidazole carboxylase and phosphoribosylaminoimidazolesuccinocarboxamide synthase)
- PDXK (pyridoxal kinase)
- PFKP (phosphofructokinase, platelet)
- PFN2 (profilin 2)
- PGK1 (phosphoglycerate kinase 1)
- PIK3R1 (phosphoinositide-3-kinase regulatory subunit 1)
- PLBD1 (phospholipase B domain containing 1)
- PLN (phospholamban)
- PNP (purine nucleoside phosphorylase)
- PPARG (peroxisome proliferator activated receptor gamma)
- PPP1R3C (protein phosphatase 1 regulatory subunit 3C)
- PRC1 (protein regulator of cytokinesis 1)
- PRMT1 (protein arginine methyltransferase 1)
- PTGER3 (prostaglandin E receptor 3)
- RANBP1 (RAN binding protein 1)
- RFC3 (replication factor C subunit 3)
- RFC5 (replication factor C subunit 5)
- RIOX2 (ribosomal oxygenase 2)
- RRM2 (ribonucleotide reductase regulatory subunit M2)
- S100A2 (S100 calcium binding protein A2)
- S100A8 (S100 calcium binding protein A8)
- SCD (stearoyl-CoA desaturase)
- SFN (stratifin)
- SLC25A15 (solute carrier family 25 member 15)
- SLC2A1 (solute carrier family 2 member 1)
- SLC43A3 (solute carrier family 43 member 3)
- SRM (spermidine synthase)
- TFRC (transferrin receptor)
- TLCD3A (TLC domain containing 3A)
- TMEM109 (transmembrane protein 109)
- TRIP13 (thyroid hormone receptor interactor 13)
- TUBB (tubulin beta class I)
- TUBG1 (tubulin gamma 1)
- TYMS (thymidylate synthetase)
- UBE2S (ubiquitin conjugating enzyme E2 S)
- VRK1 (VRK serine/threonine kinase 1)
- YWHAE (tyrosine 3-monooxygenase/tryptophan 5-monooxygenase activation protein epsilon)
- ZWINT (ZW10 interacting kinetochore protein)
